Silenced gene: UBA1
Species: Homo sapiens
Database: CM4AI KOLF21J CRISPRi Gene Perturbation Atlas, Harmonizome

Up-regulated genes (237):
ZFYVE9, CABP5, CD28, NKX3-1, PRB1, ASIC4, COL19A1, NOD2, SLCO2A1, CYP2D6, CHAMP1, TCEA3, PCGF1, IDI2, DISP2, GALNT5, PGA5, SMIM11, CATSPERD, CHD4, MOV10L1, UNC5CL, CHIT1, SLC6A4, GPR62,
FBXO34, XCL1, IL6, DIO1, FCRL5, LBHD1, RNASE7, ADAM20, SQOR, PFN4, TOR1B, TENT5D, CLCF1, SOWAHB, VPS13D, ADGRD1, RNASE4, TARS1, CFAP47, HBA1, NKX6-3, TSPAN32, PCDH8, MPPE1, RNASEH2C,
XK, NEU4, MGAM, SMIM31, XPC, ZSCAN32, CCHCR1, CRACDL, PRR15, PRSS50, ABLIM3, HAS1, PTTG1, FGF7, CYP2F1, LORICRIN, OR4M1, TMEM273, SAFB2, GLIPR1L2, G0S2, FGF16, LRRC49, CES1, UPB1,
RPS26, NECTIN4, KLK14, GPR34, SPAG6, CLEC17A, CEP85L, HPCAL4, KCNRG, TAT, STXBP2, MSS51, H1-8, NARF, RPEL1, MAGED4, GLB1L, WFDC11, FIBIN, SPDYE6, C2orf78, PXK, EFHB, GFRA3, KCNH3,
PTTG2, BTBD16, PLA2G2C, PRR14L, RERGL, LEPR, CTCF, TMEM167A, ZC3H12B, NCR1, USH1G, YPEL4, PCDHB10, SRL, NLRP2, USP48, RAB3D, PLB1, PNLIPRP1, RNF39, PXT1, C1orf185, DMBX1, TMEFF2, F2,
WNT5A, C2CD4D, IL12A, IGSF6, TCIM, TNKS2, TRPM1, PCDHGA2, B3GALT2, SULT1A2, LY6G6D, PRB3, FAM107B, MOGAT3, RASAL3, NOTCH2NLR, PODN, TMEM190, UTS2R, SPMIP1, PDCD1LG2, RAB44, SMIM10, CYB5R5, ATAD3C,
SAP30, RAB9B, PRAP1, RIIAD1, GSAP, DLL4, POMC, SLA2, ZDHHC23, FMO1, C1QL2, TUT7, KRT15, TRAM1L1, DEPDC1, HMG20A, C11orf96, KLF4, CACNG3, RTF2, PDIA2, FMOD, TPM2, SLC10A4, CXCL16,
NPAP1, TPD52L1, VAV2, CCL27, FAM78B, SYCE3, TSSK1B, OR52A1, CELA2A, SLC17A6, FAHD2B, RRM2B, OTOP2, LDHD, OR2A12, IL22RA1, TMEM275, ASB12, GMFG, COPG1, CYGB, SUGP2, LY6S, C11orf86, IHO1,
NWD1, ALPG, PCDHGA11, DOK7, LRRC36, ARSA, SLCO1C1, LRRC24, NYX, WNT10B, CD180, ZNF574, TPM1, AFAP1, ACAP3, CNOT10, ANKRD39, ANKRD50, CALHM3, SLC11A1, PKP1, PLXNA4, SLC23A3, ST6GALNAC1, MMP13,
GSTT2, DDX4, SMIM20, RHEX, KCNE4, A1CF, GNG8, JAML, CSMD1, PICK1, GATA6, MIP
